Down syndrome DOID-14250 human GSE20910 sample 1063
Homo sapiens, Enrichr library Disease Perturbations from GEO

Study: GSE20910
Set type: genes differentially expressed in disease samples or models against controls
Resource: http://www.ncbi.nlm.nih.gov/geo/

Up-regulated or higher (333):
KLHL2, SESN1, PLIN2, HERC2P9, HBM, MBNL1, CLEC14A, SNHG1, IFI27, TOPORS, SYTL1, HSPA13, CYAT1, LOC100287628, MKNK2, CFAP20, HCAR3, JCHAIN, CD99, LCP1, CSGALNACT2, DBI, RPL3, NPY, C1orf54,
RPS16, DYNLT1, DDX39A, CHKB-CPT1B, RPL18AP3, CLK1, RPL24, SH3BGRL3, PSMA1, CLEC2B, WIPF1, RFTN1, PNRC2, RBM5, PKD1P1, TERF2IP, HBG2, PIGP, DGKD, LOC100507625, RPLP1, SNRPG, IER2, ETS2, MALAT1,
PSMA6, ZNF217, ADA, RPL28, CA2, ARPC5L, ALAS2, SON, IFI16, SRGN, IFITM3, FBXL3, EIF4A2, HNRNPH1, ANXA2P2, LTB, LRRC70, MXRA7, SEC61B, ATP5PO, HMBS, IFI30, RPSA, RPLP0, ZNF791,
KLF4, LINC01215, RAB9A, DUSP6, PTTG1IP, GSAP, DDX47, ARHGAP45, CORO1A, SLC25A3, MLXIP, VPREB1, MRFAP1, NINJ1, RPS15, SUMO3, HSPA5, USP16, SH3TC1, NLRC5, XIST, MT-CO2, HERPUD1, RPS5, DUSP2,
NFKBIZ, IFITM2, SIK1, CKLF, KCTD12, FOSB, DPYSL2, U2AF1, NOP58, IL1B, EVI2B, CCNL1, MICAL1, KRT18, ADGRE5, ID2, TUSC1, HBA1, LAPTM5, RPS21, FAM30A, RPS7, IFITM1, GAS5, TSPAN13,
BCL7A, ANKRD28, RAP1B, KLHL15, EIF2S3, BLVRB, KLF10, UBC, RSRC2, PPIB, HMGN1, ITGB2, FTL, KLF6, RPS23, RAB1A, MRPS6, MX1, NKG7, PCNA, RPL6, ADAR, RETREG1, SYNE3, TAGLN2,
RASD1, EVI2A, ISG15, DDX17, RFLNB, CEBPB, CD81, OAZ1, ATP5PF, OVOS2P, LDHA, FTH1P5, RAB34, MGME1, LOC93622, SARAF, RPL13A, NEAT1, IRF8, UCP2, ARL6IP1, HSH2D, DNAJA1, SOD1, S100A4,
IRX1, IGK, GATD3, CALM2, KDM2B, ENTPD4, RCN2, ATP5MG, CD82, ABHD17C, LAP3, CMTM2, RPS16P5, KPNA2, TPD52L2, CA1, S100A16, SPCS2P4, RPS9, DHRS3, TRIM22, CD19, ABHD17B, PRNP, GAPDH,
RASGRP2, CRIP1, HLA-DRA, HLA-A, PREX1, AK3, OGT, HBB, MME, SDE2, CCNDBP1, NPIPB5, RANBP6, NAA20, ID3, MMADHC, RASSF2, RPS6, PLS3, YPEL5, CPSF7, RPS26, SH3BP5, TCL1B, SS18L2,
CCT8, UBA7, BTG1, CPVL, RSRP1, MZB1, PABPC1, LST1, SBDS, ATP6V0D1, ITGB2-AS1, PLA2G2C, FKBP11, TENT4B, IFNGR2, SMG1P3, THEMIS2, RBM38, DCAF6, FTH1, CSTB, GIMAP2, SLC7A5, ACTG1, TMSB10,
ISCU, MRPS21, TIPARP, NOP53, RPS2, RPL13AP6, WASIR1, TCL1A, SRSF2, TTC3, DNMT1, KCNK12, CYTL1, LOC100133583, EIF3E, CTNNB1, H1-2, GTF2B, NR4A2, GMFG, DCTN4, SPCS1, KLF2, KLF13, RGS2,
TCF4, LTA4H, PIM3, SNCA, RPL11, ITM2B, FXYD5, UQCRFS1, PCDH9, RPS3, CBX4, RILPL2, LUC7L3, HMGB1, ADIPOR2, HMGB2, SCHIP1, MT-CO1, MTCH1, PLP2, RPL13, SRP9, RPS15A, MT-ND3, AEBP1,
SOCS2, RCC2, CXCR4, SERINC5, CKS2, WASF1, C12orf75, RAD51AP1, ANXA2, DUT, VOPP1, ZNF721, PRDX1, TMEM243, MAFF, IGHG2, SETD1B, SRSF6, MYADM, CDK5RAP3, CHST15, IL7R, NCOA4, DNTT, DROSHA,
VPREB3, UHRF2, CTHRC1, DDIT4L, H1-0, DDIT4, CEBPD, IRF1

Down-regulated or lower (267):
SNRPC, HMGN2, TUBB, TAX1BP3, YWHAZ, HNRNPA0, SMAP1, SNRPE, RPL38, TMSB15A, ZCCHC7, RPPH1, DUSP1, SLC25A33, PIK3AP1, LAMP5, BMI1, TNFAIP3, GDI2, GNG5, ERH, EMC6, UBE2D3, MT-ATP6, HLA-E,
H2AC7, COX8A, TOMM6, ETS1, HSP90AA1, RPS20, P2RY8, NDUFA1, YBX3, SLC25A6, JUND, ASMTL, FBL, H1-10, CD69, RPS29, TSTD1, CD24, S100A9, ODC1, IGFBP7, UBL5, WDR82, RNF138, SIGLEC15,
SPIN1, PGAM1, NUDT1, PTMA, RPL36, KTN1, H1-3, ATP5MJ, H2BC8, RTRAF, ANAPC16, GPR160, ZFAS1, ITGAE, IRF2BP2, PROM1, MIR1244-3, RPS11, SAT1, VDAC2, MAGED1, APEX1, RGL1, H2AC8, NEDD8,
CCNG1, NREP, CHCHD2, COMMD6, MT-ND2, GTF3A, TUBA1A, CCNB1IP1, RPL36A, VAMP8, TMA7, GYPC, C6orf62, CSNK2B, TOMM7, CRNDE, RPS24, TBCC, PABPC3, JUN, S100A8, PHB1, CUEDC2, DANCR, PNRC1,
COX7A2, PSME1, NDUFA12, RPL19, SNHG5, NDUFB9, C1QBP, SEC31B, MIF, H2AC6, COX6C, ELF1, H3P6, CD52, H4C3, PPP1R18, BTBD6, RPL15, RPS18, LMO2, P2RX5, PXDN, ZNF711, SMIM3, MORF4,
H2BC5, PSMB3, UBE2E3, TRPM4, H2BC9, PPA1, YWHAQ, ECHS1, PFN1, TMSB4X, CUTA, CSRP2, C12orf57, EIPR1, HSPA8, COXFA4, SNX3, SNHG32, RPS3A, ATP5F1E, RPL5, MARCKSL1, PTP4A2, F13A1, UBA52,
RPS27, TBCB, BAZ1A, STK26, TCEAL3, RNASEK, RPS4Y1, SMAD1, NXT1, SNURF, BASP1, VAT1L, H2AC19, SUMO2, SETP4, RPS14P3, TMEM256, MYB, NFIL3, RPL26, RBM3, PFDN5, ARMCX6, ATP5ME, TNF,
HLA-DPA1, FBXO25, IRF2BPL, EEF1A1, ALYREF, CDK2AP1, POLR2G, CCNI, UXT, NHP2, CD9, ANXA5, PCBP1, PTMAP5, IRS2, PMAIP1, ERGIC1, SNU13, PALM2AKAP2, VIM, SNRPD3, SNRPD2, RPL35A, PRKCH, PRXL2C,
NME1-NME2, RPL17, HMGN3, CLIC1, RPL27A, CBX1, H2BC12L, RGS1, NDUFA3, IGLL1, HLA-F, EIF1, PTGER4, H2BC7, LYZ, ARF6, COX6A1, PRKCZ, RPS12, HSP90AB1, INSR, NAP1L1, RPL23A, DDAH2, ATP5MK,
BLNK, YBX1, WAC, NFKBIA, RPL9, ATF4, PDLIM1, FOS, ISG20, TRA2B, HLA-C, RPL23, NUCKS1, BEX4, LOC100507328, PAN3, DEK, ANAPC11, SNHG29, PSMB6, PSMB1, AIF1, RPL27, SET, ATP5F1C,
C1orf198, ZNF91, SNHG6, SH3KBP1, CCN2, MARCKS, SLC38A2, SF3B5, OTUD1, LSM7, DAD1, GPX1, NPC2, EZR, STK24, NDUFB8, RPL34
